Organism: Mus musculus (genes given as human orthologs)
Source: Harmonizome dataset GEO Signatures of Differentially Expressed Genes for Gene Perturbations
Set type: gene perturbation
Association: gene-gene associations by differential expression of gene A following perturbation of gene B
Measurement: gene expression by microarray

Increased expression (230):
ACSL1 ACSM2A ADAM15 ADAMTS8 AGA ALOX15 ALPL ALS2CL ANKRD13A APH1B API5 ARHGAP39 ASGR1 ASPNAT ATG4B B3GNT8 BANF2 BARHL2 BAX BEST3 BLTP2 BRDT C1GALT1C1 C1QTNF12 CAMSAP2
CBX8 CCDC85A CCR7 CDC25B CGREF1 CHEK1 CHRNB1 CLDN11 CLGN CLXN CMTM2 CPA5 CRYGS CTNNA3 CTSS CUBN CYB5R5 CYP17A1 DACH1 DAG1 DBF4 DBR1 DCTN4 DEFB116 DIS3
DNAJB11 DNMT3B DPP10 DRC3 DSCAM DYNC2LI1 EEF1A2 EFCAB5 ELAVL4 ESPN EYA4 F2RL1 FAM149B1 FAM181B FAM90A1 FASTKD2 FBXO33 FCN1 FGF7 FMNL3 FNDC9 FOXD1 FSIP2 G6PC3 GAK
GALNT7 GDF3 GLT8D1 GNAZ GOLGA3 GPN1 GPR19 GPR21 GPSM2 GRIN3B GSC GUK1 HBZ HDAC7 HDX HIGD1B HNRNPL IFT38 IL20RA IL5 INTS11 IRF8 ISCU KCNF1 KCNK6
KCNQ5 KLHL28 KLK9 KLRG2 KPRP KREMEN2 KRT27 LAD1 LENG1 LGI3 LRRN4CL MAK MAP3K21 MATN4 MED28 MEPCE METTL3 MEX3C MFAP3L MICU1 MMP10 MNS1 MPPED2 MRC1 MRPS15
MTM1 MYO3B MYOM3 NADSYN1 NEXMIF NFE2L3 NHERF4 NKX6-2 NLRP5 NMNAT2 NOCT NODAL NOX1 NPVF NWD1 OR10A3 OR56A3 OVOL2 PAFAH1B2 PAX9 PCYT1B PDE6C PEX11B PFKFB3 PHTF1
PIGN PLA2G4A PLXNB1 POLE3 PPFIA2 PPP1R13B PRDM13 PRELID3A PRSS46P PRSS58 PSMC3IP PSMF1 PTPN9 PWWP3B QRSL1 RAB34 RAPSN RBM39 RDM1 RGS16 RMI2 RNF111 RPS8 RUNX3 SDHA
SENP7 SERPINA9 SH3PXD2B SIRT1 SLC1A4 SLC1A5 SLC22A8 SLC27A3 SLC30A6 SLC35A4 SLC35E3 SLC39A8 SLC44A5 SLC7A3 SMIM23 SOWAHA SPRR1A SPSB1 SRA1 SRFBP1 SRSF10 STK26 SV2A SVIP SYCE3
TBX2 TENM4 TFAP4 THBS3 TIAL1 TIMM17B TMEM121B TMOD2 TNFRSF11B TNFRSF19 TOPBP1 TPPP2 TRAF6 TSFM TUFT1 UQCRC2 USP37 USP50 UTF1 VPS4B WLS XXYLT1 ZBTB44 ZDHHC3 ZFP42
ZNF25 ZNF416 ZNF628 ZNF658 ZNF764

Decreased expression (245):
GAS2, ZNF263, DLL4, GSTZ1, NR0B2, LRATD1, MMP11, KCNE4, OR2K2, TAFA1, LILRB4, ACTA1, VTCN1, ODAD3, TFF3, CYP39A1, TMC4, RNF144A, PTP4A1, MYO1A, SUZ12, SEMA3F, ADAMTS1, NUDCD1, COL16A1,
DUSP4, KLK7, OR8K1, CBR1, FGF20, NDUFS8, ZDBF2, NCR1, GTF2E1, ZFHX4, PPP1R3B, DNM1L, GABRB3, BORCS8, SPHK1, TERF2IP, DNA2, PURA, ETFDH, SMIM8, FAM170A, LRRC18, ADCYAP1, CAMK2N2, SPOCK3,
TOGARAM2, DECR2, ESCO2, PTPRS, SHISA5, TUBA1C, USF1, ATG5, MPEG1, CFAP44, SERPINC1, ACACB, TIPIN, RPS6KA3, HEYL, BPIFB3, MYNN, CALCOCO1, CFTR, PRSS21, GOT1, CCDC60, SPATA9, DZIP1L, HGD,
TMEM190, EFHC2, IL36R, IGFBP1, WFIKKN2, PPM1M, GAS1, TAB2, DEFB119, SLMAP, MSC, ASTL, MEIG1, LYPLA2, PTCH2, NFX1, RIF1, LARP1, LRP3, MLF2, TRAF3, SLC22A4, TLR2, UBD, NUDT17,
SMPDL3A, DOC2B, FGF5, COL4A6, RANGAP1, KATNB1, TNFRSF13B, OMD, PRRX2, CD14, OOEP, DDAH1, TCEAL9, ERI3, TMEM270, BCL11A, SKA2, FBXO4, PPM1N, NR2F6, RDH12, ARMC9, TCERG1L, IKBKB, MED22,
SUPT7L, NECAB3, PLA2G10, ADPRHL1, SENP1, ARL1, LRRC71, ARG2, PGM2L1, KCNAB2, SLC68A1, KCNA4, TSNAX, DDX6, SPATA32, PDCD1LG2, PGK2, ELOVL6, RADIL, AK6, GPI, LAMA3, SERPINA3, MYO5A, VAV1,
IFIT1, KLHDC2, NHLH1, ZSCAN18, ACAA1, ZNF771, DNAI4, PMVK, DPH3, FFAR4, STRA6, A2M, UGT1A3, GDF6, NFATC2, PRRC2C, FUBP1, EIF4E2, ZNF750, YTHDC2, WFDC2, SFT2D1, SERINC1, GRK5, GALNT6,
SLC17A8, SEMA7A, ABT1, NIPAL1, CPNE1, INVS, SULT1E1, CLEC4G, PLEKHF2, LAMP2, DERL3, ID1, ASPG, ACLY, SLC19A3, TNNC2, VDR, GPR142, KREMEN1, CYLD, PITX1, FAM3A, PPFIBP2, CXCL10, KY,
RSAD2, CIRBP, IDNK, WBP11, TXNDC15, PCDH20, WDR90, NEUROD1, KCNA6, SLC25A20, SOX9, AIFM2, SYAP1, CCDC82, PPP1R36, AHSA1, HPS1, TRPC3, PAM, PPP1R26, SLC4A1AP, RAG1, CYRIA, NEDD9, CCDC136,
PSMB7, TLX3, PHOX2A, DCT, CRBN, BMP5, SLC25A30, CSPG5, TOMM20L, ZNF76, BCL6, OR52E4, TES, AQP8, XCL1, CNMD, AGL, RARG, CNDP1, VSTM5

Gene set: MIR122_Antisense Inhibition_GDS1729_759_mouse_Livers (from C57BL/6 adult males)
Study: GDS1729
Link: http://www.ncbi.nlm.nih.gov/geo/query/acc.cgi?acc=GDS1729
